# BRD-A42649439_-666_HT29_6.0_h_10.0_um

Organism: Homo sapiens
Source: Harmonizome dataset LINCS L1000 CMAP Signatures of Differentially Expressed Genes for Small Molecules
Set type: small molecule perturbation
Association: gene-small molecule associations by differential expression of gene following small molecule perturbation
Measurement: gene expression by L1000 assay

Increased expression (14):
- AKR1B10 (aldo-keto reductase family 1 member B10)
- AQP3 (aquaporin 3 (Gill blood group))
- AUTS2 (activator of transcription and developmental regulator AUTS2)
- CADM1 (cell adhesion molecule 1)
- FABP4 (fatty acid binding protein 4)
- GPX3 (glutathione peroxidase 3)
- IMPA2 (inositol monophosphatase 2)
- LIMCH1 (LIM and calponin homology domains 1)
- MAFF (MAF bZIP transcription factor F)
- MUC5B (mucin 5B, oligomeric mucus/gel-forming)
- PEG10 (paternally expressed 10)
- SCGB1A1 (secretoglobin family 1A member 1)
- SFTPB (surfactant protein B)
- TNFSF10 (TNF superfamily member 10)

Decreased expression (2):
- CSRP1 (cysteine and glycine rich protein 1)
- TSPYL5 (TSPY like 5)
